Organism: Homo sapiens
Source: Enrichr library LINCS L1000 Chem Pert
Set type: genes differentially expressed after treatment with a drug or compound
Resource: https://clue.io/

Up-regulated or higher (205):
RBPMS, BCL6, DVL1, ZFAND5, CNTN1, HOMER2, CAPN11, ITGB5, CRELD2, UBE2C, HIGD1B, ADRA2C, PSMD9, BTBD8, CHMP1B, VWA7, PUS7L, ATXN10, RER1, ADCYAP1, LRRC14, NRP2, CEP76, TADA3, POU3F2,
FSCN1, HMX1, COL1A1, OAT, ZKSCAN5, MELK, CAD, PNLIPRP2, NUSAP1, MTMR7, TBC1D1, RNF19B, JPT2, CYP2U1, FAM168B, BSPRY, ANKRD10, ETV2, CHD1L, ARHGEF3, DCAF11, PAIP1, TAF4, HSPG2, ANKRA2,
MAP2K2, AP2S1, DTNB, CCND3, KCNMA1, AASS, TCF12, PTK2B, BNIP3, INHBE, COCH, RADX, SPACA9, DCTD, NR3C1, OGG1, ARHGEF15, TAF1D, BRS3, LTBR, MOG, DNAI2, GTPBP8, AQP1, ANXA2P2,
ENSA, REEP5, RPS5, UBR7, ACAP1, CAPG, CAPN10, CTBP1, ARHGAP28, ANXA2P1, KIF5C, NOX4, C5, MIA2, POU4F2, ERLIN1, NPRL3, NREP, PMM2, BBX, MTHFD2, CEP68, GNG5, ENDOU, HOXB8,
TFDP2, BRD3OS, RTN3, GSC2, DNAJB4, CALU, BAP1, CAPZA2, LSM14A, HUS1, IRS4, LOXL2, MARS1, TNFAIP8, SH3BP5, AKR1B1, ACTG1, C11orf71, ZNF586, NCR3, F13B, DNASE1L2, LAMB4, CEP72, KRT5,
DDX28, DNMT1, LIMCH1, NUDT7, NOX5, NABP1, MVB12B, NTRK2, NR4A1, DICER1, LOXL1, DDX31, MPC2, IL6ST, USP15, TBC1D9, PDLIM4, C11ORF48, HSPH1, CMAS, FBXO24, TAX1BP1, NBR1, EDEM3, ALDH1L1,
MARCKS, HIGD2A, NRXN2, IFT22, ARHGEF10, KLKB1, BTD, IQCH, ASIC2, HLF, REG1CP, ATP2B2, KBTBD2, PPP2R5D, CACNA1B, SLC19A4P, PPP3CA, HFE, PKP3, GRM1, HNF4G, HSP90B1, UBQLN2, CCDC59, CCL25,
APOE, CFH, ARG2, LONP2, RFC2, PCBD1, ACSF2, PHKA1, UBAP2L, ASMTL, AKAP13, HNF4A, PRCP, CALM3, P2RY13, VAV3, FAM234B, MPIG6B, WASHC3, CRAT, HNRNPAB, FNBP1, GNL3LP1, SPEN, BICD2,
SYNRG, RABL6, PNMA2, CLU, DKK3

Down-regulated or lower (258):
ABCC6 ABCC8 ABCD1 ABHD5 ACTB ADAM5 ADAMTS2 ADGRB3 ADK AFF1 AGGF1 AGXT AKR1C1 ALAD ALDH6A1 AMBN ANKRD2 ANXA2P3 AP1S1 ARF1 ARHGAP26 ARHGDIB ARL1 ARMC9 ARPC3
ARPC4 ARPP19 ASB1 ASMT ASS1 ATF4 ATG2B ATP5MJ ATP6V0A2 ATP6V1D ATP7A ATXN7L1 AURKA B4GALT1 BABAM2 BAHD1 BBIP1 BBLN BCAR3 BCAT1 BCR BID BLCAP BLMH BLNK
BLOC1S1 BNIP3L C11orf58 C14orf93 CA14 CACNA1I CACNB1 CADM4 CALHM2 CALM3 CAP2 CASKIN2 CASP10 CASP2 CCDC33 CCL18 CCL22 CCN2 CCNT2 CCT7 CD33 CD4 CD47 CD53 CD55
CD68 CD7 CD80 CD86 CDC14A CDC25A CDK1 CDKL3 CDKL5 CENPA CEP135 CEP57 CES2 CES3 CGGBP1 CHIC2 CHKA CHKB CHL1 CHST3 CIB2 CLEC5A CLIC1 CLIC4 CLPP
CMAHP CNTNAP1 COASY COL5A1 COL8A1 COLQ COPB2 CREBBP CREBZF CRYZ CSTF1 CTAG2 CTNNA1 CTTN CYB5R4 DAXX DEGS1 DHRS2 DHRS7B DHX16 DKC1 DMPK DNAH3 DNAI1 DNAJC4
DNM2 DOCK6 DOK2 DOT1L DPF2 DRG1 DTNA DUSP3 DYNLL1 EFCAB14 EFNA4 EGFR EGR1 EIF1 ELAVL1 ELF4 ELMO1 EMP1 EOGT EPB41L1 EPOR EPS8L2 ERBB2 ERG ESRRA
EVX1 FBXW4P1 FCAR FCER2 FCGR2C FDPS FER FERMT2 FEV FGF9 FGFR1 FMO2 FOXG1 FPGT FXR1 GAB2 GABRA4 GAP43 GAPDH GAR1 GARNL3 GDNF GFER GFI1B GFPT1
GINS1 GNG11 GNLY GNPDA1 GOLGB1 GOLPH3 GPATCH3 GPRC5B GRB10 GRB14 GRM1 GTF2A1 GTF2E2 GUK1 H1-1 H2BC8 HADHB HAND2 HDAC6 HIF1AN HLA-DRA HROB IGF2R IHH IKBKB
JMJD6 KDSR KIF14 KIFBP KYAT3 LAGE3 LBP LRRC41 LSR MEF2C MISP MSH6 MYL9 NIBAN1 NR1H2 NRAS NRIP1 NT5DC2 NTRK2 NUP133 OXCT1 OXSM PCM1 PIK3R4 PIP4K2B
PLCB3 PPAT PRB1 PRKACA PRKACB PSME2 PSMG1 PTK2 PUM2 RAB27A RBM6 RETREG2 RPN1 RPP38 RSU1 SATB1 SHB SHC1 SLC25A46 SLC75A1 SMAD3 SPAG7 STAT5B STX4 TBC1D31
TGFBR2 TIMM17B TSR3 TXNL4B WNT6 ZNF821 ZNF83 ZNF862

Gene list: CPC006 HT29 24H-b675700.cdx-0.04
